Set: LJP006 LNCAP 24H-alvocidib-0.37
Species: Homo sapiens
Database: Enrichr library LINCS L1000 Chem Pert
Set type: genes differentially expressed after treatment with a drug or compound
Resource: https://clue.io/

Up-regulated or higher (161):
A2M, AAMDC, AGL, AHCY, AKR7A3, ALDH1A2, ALDH5A1, AMPD3, ANKRD36B, AOX1, AP3S1, APOBEC3G, AQP1, AREG, ARL4C, ATF3, BCL2L1, BSG, C5AR1, CA2, CADM1, CAV2, CCN1, CCN2, CD46,
CD74, CDC42, CFLAR, CKB, COL18A1, COL1A1, COL3A1, COL5A2, COL6A1, COL6A2, COL6A3, CPB1, CPE, CRABP2, CTTN, CXCL10, CXCL8, CYB5A, CYBRD1, CYFIP2, DAB2, DAPK1, DDOST, DNAJC6, DPYSL3,
DST, ECM1, EGR1, ENO1, ENO2, ENPEP, EPCAM, EPHX1, EREG, EZR, FABP5, FCER1G, FGFR3, FN1, FOLR1, FOS, FOSB, FST, G0S2, GABARAPL1, GDI1, GK, GMPR, GNB1, GNS,
GPM6A, GPNMB, GPR37, GPX3, GSTA1, GSTP1, GUK1, GUSBP3, H1-2, HLA-DQA1, HLA-G, HMGN5, HOXB2, HP, HTATIP2, IDS, IFI27, IFI30, IFITM1, IGFBP2, IGFBP7, IL13RA1, IL2RB, ISG15, LAMP1,
LAMP3, LAPTM4B, LDHB, LDOC1, LGALS3BP, LRRC17, LTA4H, LYN, MEIS2, METRN, MMP1, MMP9, MPP1, MXRA7, NPIPB3, NQO2, NR2F1, NR4A1, NR4A2, NR4A3, NUCB1, PAWR, PBLD, PCK1, PDZD2,
PLBD1, PPFIA1, PRKAR2B, PTGS1, PTN, RADX, RAP2C, RBP1, RGCC, RGS5, RIDA, SCD, SDS, SERPINA5, SERPINB2, SERPINF1, SERPING1, SGCB, SH3BGRL, SNX10, SPARC, STC1, TBC1D9B, TGFB1, THBS2,
TIMP3, TMBIM6, TMEM176B, TNFRSF21, TPM4, TPP1, TTC3, TYROBP, VAMP7, WT1, XIST

Down-regulated or lower (140):
ABCF3, ADGRG6, ADRB2, AKAP1, AMD1, AREL1, ARHGEF3, ATMIN, ATP1B1, ATP6V1B2, BAG3, BAZ1A, C1orf116, CA12, CANT1, CCNA2, CCNB2, CDC123, CDC20, CDC25A, CDC25B, CDC42EP4, CDKN2AIP, CEACAM5, CEBPA,
CENPA, CHMP7, CHORDC1, CKS2, CNOT7, CSGALNACT1, CTBP2, CXCL14, CXCL5, DDIT4, DKK1, DLGAP5, DNAJA1, DNAJB1, EFEMP1, EPM2AIP1, ERBB2, EZH2, FBL, FEN1, FOXO3, FRAT2, GABBR2, GEMIN4, GPATCH8,
GPX2, GRB10, H2AX, HOXC6, HSPA8, HSPH1, IGFBP6, ILF3, IMP3, INHBB, KCNN4, KEAP1, KIF20A, KRT15, KRT7, LIMCH1, LMNB1, LXN, MAK16, MAT2A, MB, MCM10, MED1, MGAT2, MGP,
MTUS1, MUC5B, MYBPC1, MYC, NET1, NFIB, NGDN, NKX3-1, NRIP1, NUP98, NXF1, NXT1, PARP2, PCGF2, PCNA, PDLIM4, PDZRN3, PIP, PIP4K2B, PLAC8, PLCB4, PLK1, PNP, PRP4K, PRPF4,
PSMD11, RAB14, RAE1, RANBP2, RANBP6, RIOX1, RNMT, RNPS1, RPL39L, S100A8, S100P, SCAND1, SLC30A1, SLC7A1, SNRPB, SYNCRIP, TACC2, TBP, TCN1, TFAM, TM4SF1, TMC5, TMEM70, TMEM97, TMPO,
TMX4, TNFRSF10B, TOB1, TOMM70, TRAPPC3, TXLNA, TXNDC9, UBE2C, USP1, USP22, USP7, XBP1, ZDHHC6, ZFP36L2, ZHX2
